GSE77108 3 V 1 SAHA HUMAN
Homo sapiens, Enrichr library RummaGEO DrugPerturbations 2025

Study: GSE77108
Set type: genes differentially expressed after treatment with a drug or compound
Resource: https://rummageo.com/

Up-regulated or higher (1202):
AAR2, AASDHPPT, ABCA2, ABCA3, ABCD3, ABI2, ACBD5, ACCS, ACKR1, ACKR4, ACLY, ACOT13, ACOT4, ACOT6, ACTA2, ACTR10, ACVR1B, ADCY9, ADD1, ADH5, ADIPOR2, ADRB1, AEN, AGA, AGO4,
AGPAT3, AHCYL2, AK9, AKAP7, AKT2, AKTIP, ALAD, ALDH1A3, ALG6, ALG9, ALKBH4, AMFR, AMIGO1, AMMECR1L, AMN1, AMY2B, ANAPC13, ANGPT1, ANK3, ANKRA2, ANKRD1, ANKRD13C, ANKRD33B, ANKRD42, ANKRD44,
ANKRD52, AP1S2, AP1S3, AP3S2, APH1B, APOBEC3B, APOBEC3C, APP, APTX, AQP11, AQP7, AQP7B, AREL1, ARHGAP12, ARHGAP19, ARHGDIG, ARHGEF10L, ARHGEF25, ARL6IP1, ARMC8, ARMCX1, ARMH3, ARPIN-AP3S2, ARSD, ARSK,
ART4, ASAH1, ASCC1, ASIC1, ATG4D, ATL1, ATP2A3, ATP6V0A1, ATP6V0C, ATP6V0D1, ATP6V1D, ATP6V1E1, ATP6V1E2, ATP6V1G1, ATP6V1H, ATP7B, ATPAF1, ATPSCKMT, ATXN10, ATXN7L3B, AUH, AVL9, AZIN1, B3GALT9, B4GALNT4,
B4GALT4, BAHD1, BAK1, BBS10, BBS4, BBS7, BBS9, BCL2L13, BCL6, BDNF, BEX5, BIRC2, BKGD, BMPR1A, BNIP3, BORCS5, BORCS7, BRD7, BRI3BP, BTBD1, BTBD3, BTBD8, C12orf76, C19orf84, C1orf115,
C1orf21, C1orf226, C21orf91, C3AR1, C3orf18, C5orf15, C6orf136, C9orf72, CAB39L, CABYR, CACFD1, CADM3, CALCOCO1, CAMK2D, CAPN5, CAPN7, CAPZA1, CARD8, CARNMT1, CASC3, CASD1, CASP4, CASTOR1, CBX6, CCDC32,
CCDC68, CCDC82, CCDC85A, CCNB3, CCNE1, CCSAP, CD164, CD274, CD59, CD9, CD99L2, CDC37L1, CDC42EP3, CDH2, CDIN1, CDK17, CDK20, CDK5R1, CDK5R2, CDK8, CDKN1B, CDKN2B, CDON, CELF2, CELSR2,
CEMIP2, CEP44, CEP97, CERS2, CES4A, CETN3, CFAP418, CFAP44, CFAP46, CFH, CFHR4, CFL2, CHFR, CHIC1, CHMP5, CHPF, CIB2, CITED2, CLCC1, CLDN1, CLDN12, CLHC1, CLIP4, CLMP, CLN5,
CLPB, CLTCL1, CMBL, CMPK1, CMTM4, CNNM2, CNOT11, CNTN3, COG7, COL4A5, COL6A1, COL6A2, COPG2, COPS7A, COPZ1, COQ10B, COQ3, COQ7, COX15, CPA4, CPEB3, CPLANE2, CPNE3, CPNE8, CPT2,
CRCP, CREBL2, CREM, CRKL, CRY2, CRYL1, CRYZ, CRYZL1, CUL7, CXCL16, CYB561D1, CYFIP2, CYP51A1, DAZAP2, DCAF6, DCAF7, DCBLD2, DCK, DCP2, DCPS, DCTN4, DCUN1D1, DDAH1, DDX59, DECR1,
DENND2C, DENND6A, DFFB, DGCR2, DHCR24, DHCR7, DIP2C, DISP2, DNAAF9, DNAH8, DNAJC27, DNASE1, DOCK7, DOLPP1, DPYSL4, DRAM1, DUSP16, DUSP28, DUSP3, DUSP8, DVL2, DYNC2I1, DYNC2LI1, DZIP3, EDNRA,
EGLN1, EGR1, EHHADH, EID1, EIF2S3, EIF2S3B, ELFN2, ELL2, ELMO2, ELOA, ELOVL6, EMC2, EMC3, ENTPD4, ENTPD6, EPAS1, EPB41L3, EPHB6, EPS8, EPS8L2, ERAP2, ERCC3, ERCC6, ERLIN2, ERMAP,
ERMARD, ERRFI1, ETFBKMT, ETFDH, ETNK1, ETV1, ETV5, EXOC4, EZH1, FAABTP, FAM114A2, FAM117B, FAM124A, FAM161A, FAM168A, FAM177A1, FAM20B, FAM217B, FAM8A1, FAN1, FASTKD5, FBLN2, FBN2, FBXL17, FBXO10,
FBXO25, FBXO3, FBXO34, FBXO42, FBXO44, FBXO6, FBXO7, FBXO8, FBXW11, FCRLA, FERRY3, FGF13, FIG4, FKBP5, FKBP9, FMO5, FN3K, FPGT, FPGT-TNNI3K, FREY1, FRRS1, FSTL1, FUBP3, FUCA1, FUT8,
FXR1, FXR2, GALC, GALNS, GAREM1, GAREM2, GARNL3, GATA2, GATA3, GATAD1, GBX2, GCFC2, GDAP1, GFM2, GFPT2, GID4, GJD3, GK5, GKAP1, GLIPR1, GM2A, GNA14, GNAI1, GNB4, GNE,
GOLGA1, GOLGA2, GOLGA8S, GOSR1, GPC4, GPHN, GPR153, GPR158, GPRASP1, GPRC5A, GRAMD4, GRHL1, GRK3, GSTA4, GSTM3, GSTT2B, GTF2A1, GTPBP8, H2AC6, H2AZ2, H2BC12, H2BC21, H2BC4, H2BC5, H3-3B,
H3C7, H4C15, HABP4, HAS3, HBP1, HBS1L, HDAC11, HDAC6, HDDC2, HDHD2, HEATR6, HEXIM1, HFE, HGSNAT, HHIPL1, HIC2, HIF1AN, HIGD1A, HINT3, HLA-DOB, HLCS, HMGCR, HMGCS1, HNRNPH2, HOXA1,
HP1BP3, HPS5, HRCT1, HRH3, HSD17B12, HSD17B4, HTR1D, HVCN1, IAH1, IARS2, IDH1, IDI1, IFIT5, IFT38, IFT54, IGFBP3, IKZF2, IL12RB2, IL17RA, IL18R1, IL1R1, IL1RAP, IL33R, INPP5A, INPP5B,
INSIG1, INSR, IPPK, IRAK1BP1, IRGQ, ISCA2, ITGA4, ITGB4, ITM2A, ITM2C, IVD, IZUMO4, JADE1, JAK3, JMJD7, JMJD7-PLA2G4B, KANK1, KAT2B, KAT5, KATNA1, KATNAL1, KBTBD7, KBTBD8, KCNAB1, KCNS1,
KCTD2, KCTD20, KCTD21, KCTD7, KDM4A, KDM4C, KDM5B, KDM5C, KGD4, KIAA0319L, KIAA0513, KIAA1191, KIF13B, KIF3A, KIF3B, KIFAP3, KIZ, KLC3, KLF10, KLF9, KLHL12, KLHL13, KLHL15, KLHL27, KMT5A,
KPTN, KREMEN1, KYAT3, LAMA2, LAMA5, LANCL1, LANCL2, LATS2, LDAH, LDHD, LDLR, LEPROTL1, LGALS3BP, LGR4, LHFPL2, LIAT1, LIG4, LIMD1, LIN7C, LINGO1, LINS1, LMBRD1, LMBRD2, LMO7, LNPK,
LONRF1, LPCAT3, LPIN2, LRCH3, LRFN3, LRP11, LRP3, LRRC20, LRRC23, LRRC28, LRRC57, LRRC8E, LTAP1, LTBP1, LYRM2, LZTS3, MAF, MAFB, MAGED4, MAGI2, MANBA, MAOA, MAP1LC3B, MAP2K4, MAPDA,
MAPK9, MAPRE3, MARK2, MAST3, MBLAC2, MBOAT2, MBTPS2, MCCC2, MCF2L, MEAK7, MED7, METTL27, MFN2, MFSD1, MFSD8, MGARP, MICA, MICU2, MICU3, MINDY1, MKNK2, MKRN3, MLF1, MMGT1, MNT,
MOCS2, MORN4, MOSPD2, MPC1, MPPE1, MPZ, MPZL3, MRAS, MRPL39, MRS2, MSMO1, MTA3, MTARC1, MTFR1L, MTHFR, MTMR9, MVB12B, MXD1, MXI1, MYBL1, MYCBP, MYEF2, MYOD1, MYRIP, NAAA,
NACC2, NALF1, NAP1L2, NAP1L5, NATD1, NBPF26, NBPF3, NCDN, NCK1, NCSTN, NDEL1, NDFIP1, NDFIP2, NDN, NDRG3, NDUFS1, NECAP1, NEGR1, NEK3, NEK4, NEK7, NEK8, NEU3, NFE2L2, NFS1,
NHLRC3, NIPA1, NIPSNAP3A, NKAP, NLRP2, NLRX1, NOMO1, NOVA1, NPEPPS, NPIPB6, NPRL2, NR2F1, NR3C1, NRBP1, NRDC, NSF, NSG1, NT5DC1, NTF4, NUB1, NUTM2D, OMA1, OR2B6, OSBPL1A, OSBPL3,
OSTM1, OTOGL, OTUB2, OXR1, OXTR, P4HA2, PABPC1L, PACS1, PAFAH1B2, PAFAH2, PAIP2B, PANK1, PAPSS2, PAQR3, PARD3, PARG, PARP16, PARVA, PATJ, PBK, PBX1, PBX3, PCBD2, PCCB, PCDH7,
PCDHA3, PCDHB5, PCDHGA3, PCDHGA4, PCOLCE2, PCTP, PDE12, PDE4DIP, PDE5A, PDP2, PDPK1, PDS5B, PDXK, PECR, PERP, PEX11A, PEX11G, PEX19, PEX2, PEX7, PFKFB2, PFKFB4, PGAP2, PGRMC2, PHF2,
PHKA2, PHKB, PHLPP1, PHLPP2, PHTF2, PI4K2B, PIGB, PIGG, PIGM, PIGO, PIGP, PIGV, PIGX, PIK3C2G, PIK3R2, PIK3R3, PIP4K2B, PIP5K1A, PIR, PITPNM3, PLA2G12A, PLA2G4A, PLA2G6, PLEKHA1, PLEKHA5,
PLEKHA7, PLEKHB2, PLGRKT, PLPP1, PLPP6, PLPPR2, PLS1, PLSCR4, PLXNA1, PM20D1, PMP22, PMS2, PNMA8A, PNPLA4, PODXL2, POFUT1, POLDIP3, POLI, POLK, POLR2J3, POLR3G, POMZP3, PPA2, PPIP5K1, PPME1,
PPP1R3C, PPP2R1B, PPP2R3C, PPP2R5B, PPP2R5C, PPP2R5D, PPP3CB, PPP4R2, PPP6C, PRDM11, PRELP, PREPL, PRG2, PRKAR1A, PRKD2, PRMT3, PRNP, PROB1, PROC, PRUNE1, PSKH1, PSMC2, PSTPIP2, PTGDS, PTGFR,
PTGR3, PTK2B, PTPDC1, PTPN1, PTPN21, PTPN3, PTPN9, PTPRJ, PTPRS, PYGO2, PYROXD1, RAB10, RAB14, RAB18, RAB2B, RAB3GAP1, RAB6B, RAB7A, RABGAP1L, RABGEF1, RABIF, RAMAC, RARB, RARRES1, RB1,
RBBP9, RBM43, RBM7, RBMXL1, RCOR1, RDH11, RECK, REEP5, RELCH, RETREG2, RFFL, RGPD2, RGPD8, RGS4, RGS7, RHBDD1, RHBDD2, RHOQ, RHOT1, RHPN2, RIC8B, RMDN1, RMND5A, RNASEL, RNASET2,
RNF103-CHMP3, RNF111, RNF114, RNF14, RNF150, RNF170, RNF208, RNF44, RNFT1, RNLS, RPF2, RPL17-C18orf32, RPL7L1, RPS14, RPS4X, RPS6KA6, RPS6KB1, RRAS2, RSRC2, RTN4, SACK1G, SALL3, SAMD15, SATB2, SBDS,
SBK1, SC5D, SCAMP1, SCGB1D1, SCML2, SCNN1D, SCOC, SCYL3, SDC3, SDE2, SDHC, SDSL, SECISBP2, SELENOI, SELPLG, SEMA3C, SEMA3D, SEMA4F, SENP2, SENP5, SERINC1, SERINC3, SERPINA1, SERPINB7, SERPINB9,
SERPIND1, SERTAD2, SFMBT1, SFT2D1, SGCG, SGK1, SGK3, SGPL1, SGPP1, SH2D4A, SH3BGRL2, SH3KBP1, SH3YL1, SHC3, SIDT2, SIPA1L1, SIRT5, SIX1, SKA2, SLAIN2, SLC12A8, SLC15A4, SLC16A1, SLC16A12, SLC16A2,
SLC17A5, SLC20A2, SLC25A12, SLC25A15, SLC25A17, SLC25A2, SLC25A20, SLC25A24, SLC25A35, SLC29A3, SLC2A10, SLC30A4, SLC35B4, SLC35D1, SLC35E2B, SLC35E3, SLC35G1, SLC38A1, SLC39A6, SLC39A9, SLC41A3, SLC43A2, SLC44A5, SLC45A4, SLC4A1AP,
SLC66A3, SLC67A2, SLC71A2, SLC7A14, SLC9A7, SLC9A8, SLIT3, SLX4, SMAD7, SMAD9, SMARCA1, SMC1A, SMG5, SMIM13, SMIM14, SMIM7, SMOX, SNAP29, SNAPC3, SNRNP27, SNRPN, SNX12, SNX24, SNX4, SNX6,
SNX8, SOWAHC, SPATA18, SPATA24, SPATA7, SPATS2, SPIRE1, SPPL2A, SPRED1, SPRED2, SPRY2, SPRY4, SPRYD3, SPTBN4, SREBF2, SRGN, SS18L1, SSBP2, SSPN, SSTR1, SSX2IP, STAM, STAM2, STAMBPL1, STARD4,
STAT3, STIM1, STK32A, STK39, STK40, STRN3, STX19, SUGCT, SUSD2, SVBP, SYAP1, SYNGR1, SYNRG, SYPL1, SYPL2, TADA2B, TAF13, TAF1B, TAF5, TAF9B, TARBP1, TATDN2, TATDN3, TBC1D13, TBC1D20,
TBC1D3D, TBXA2R, TCAF1, TCAF2, TCEAL1, TCN2, TCP11L1, TCTN1, TCTN2, TDRD3, TDRKH, TDRP, TEAD1, TEAD3, TEN1, TERF2IP, TFB1M, TFCP2, TGFBI, TGFBR1, THAP5, THAP8, THBS2, THNSL1, THUMPD1,
TIGAR, TIMM10, TIMP2, TJP2, TK2, TLCD5, TLX1, TM7SF2, TM7SF3, TM9SF3, TM9SF4, TMBIM4, TMBIM6, TMCO1, TMEM106C, TMEM170B, TMEM18, TMEM192, TMEM225B, TMEM254, TMEM267, TMEM33, TMEM35A, TMEM38B, TMEM41A,
TMEM53, TMEM59, TMEM60, TMEM64, TMEM8B, TMEM9B, TMPRSS7, TMT1A, TMTC1, TMX2, TMX4, TOLLIP, TOM1L1, TOM1L2, TOMM20, TOP1, TP53BP2, TP53INP2, TPK1, TPRG1L, TRA2A, TRAPPC13, TRIM23, TRIM26, TRIM67,
TRMT10A, TRUB1, TSC22D2, TSLIG3B, TSNAX, TSPAN31, TSPAN33, TSPEAR, TSPYL1, TSTD2, TTC12, TTC33, TTC7B, TTR, TUB, TUBB3, TVP23B, TXNIP, TXNRD3, UAP1, UBA1, UBAP1, UBE2A, UBE2D3, UBE2G1,
UBE2K, UBE2V2, UBE2Z, UBFD1, UBL3, UBR7, UBXN2A, UBXN8, UGP2, ULK2, UMAD1, UNC13B, UPF3A, URGCP, URGCP-MRPS24, USP22, USP30, USP40, USP42, USP53, VAMP2, VANGL2, VAPA, VAPB, VBP1,
VCAN, VMA12, VMA21, VPS25, VPS33A, VPS36, VPS45, VPS4B, VPS52, VPS54, VRK3, VTA1, VWA5B2, VWA8, WBP11, WDR31, WDR41, WDR44, WDR48, WDR59, WDSUB1, WEE1, WHAMM, WNT2B, WSB2,
WWP2, YAP1, YBEY, YIPF1, YIPF4, YIPF6, YME1L1, YPEL5, YRDC, YWHAB, ZBED1, ZBTB18, ZBTB4, ZBTB5, ZC3H7B, ZDHHC2, ZEB2, ZFP28, ZFP92, ZG16B, ZHX1, ZHX3, ZNF136, ZNF175, ZNF18,
ZNF211, ZNF212, ZNF213, ZNF233, ZNF239, ZNF25, ZNF285, ZNF287, ZNF329, ZNF382, ZNF385A, ZNF469, ZNF491, ZNF512B, ZNF529, ZNF558, ZNF585B, ZNF592, ZNF595, ZNF655, ZNF678, ZNF680, ZNF687, ZNF772, ZNF91,
ZNG1A, ZRSR2

Down-regulated or lower (529):
ABCG1, ACE, ACSS1, ACVRL1, ADAM15, ADAMTS18, ADARB1, ADCY4, ADGRA2, ADGRF5, ADGRG1, ADGRL4, AFAP1L1, AGMO, AIF1L, AJUBA, ANGPTL2, ANKRD55, ANLN, ANXA3, AP3M2, APLN, ARHGAP17, ARHGAP25, ARHGAP9,
ARHGEF15, ARHGEF3, ARL4A, ARRB1, ARRDC2, ASS1, ATG4A, ATP1B3, ATP8A1, ATP8B2, AXL, BACE2, BCL2L11, BCL6B, BGN, BMERB1, BMP5, BMX, BZW2, C1orf198, C1orf54, C1QTNF6, CA4, CABCOCO1, CABLES1,
CALCRL, CALHM2, CAMK1D, CARD11, CASP3, CAV1, CAV2, CAVIN2, CBX2, CCDC152, CCDC80, CCL2, CCM2L, CCNA1, CCNJL, CD109, CD34, CD40, CD44, CD55, CD93, CDC6, CDCA7, CDCA7L, CDH5,
CDK5RAP1, CEACAM1, CENPU, CERK, CFAP54, CFAP57, CGNL1, CHST1, CHST11, CHST15, CHSY1, CLEC1A, CLMN, CMIP, CNEP1R1, CNRIP1, CNTNAP1, CNTNAP3, COASY, COL12A1, COL13A1, COL17A1, COL1A2, COL27A1, COL4A1,
COLEC12, COLGALT1, CPPED1, CPT1C, CPXM1, CPXM2, CRLS1, CRTAC1, CRYBG1, CS, CSF1, CSGALNACT1, CTHRC1, CTSB, CTSC, CTSK, CUBN, CXCL1, CXCL12, CXCL6, CXCR4, CYTL1, CYYR1, DAB2, DAB2IP,
DAG1, DAPK1, DCUN1D3, DDIT4, DENND11, DEPP1, DHH, DIPK2A, DIPK2B, DKK3, DOCK6, DPF3, DPYSL2, DPYSL3, DUSP4, DYSF, ECSCR, EDN1, EEF2K, EFEMP1, EFNA1, EFNA5, EFNB1, EFNB2, ELMO1,
EMCN, EMILIN1, EMP1, ENTPD1, EPHA4, EPHB2, ESAM, EXOC6, EXTL3, F11R, F2R, FABP4, FABP5, FAM107A, FAM111B, FAM124B, FAM204A, FAM241A, FAM78A, FAM89A, FAR2, FAXC, FBLN5, FBLN7, FERMT3,
FGF16, FGFR1, FHL2, FILIP1, FLII, FLNA, FLRT2, FLT4, FMNL3, FREM3, FRMD3, FRMD4A, FRMD5, FST, FYN, GAB3, GALNT1, GALNT15, GALNT6, GASK1B, GBP2, GCNT1, GDE1, GDF6, GDPD5,
GIMAP2, GIMAP4, GIMAP6, GIMAP7, GIMAP8, GIPC2, GJA4, GJA5, GLCE, GLYAT, GNG11, GORASP2, GPR161, GPR162, GPR173, GPR176, GPRC5B, GPX3, GRIK5, GRSF1, GSTM1, GSTT1, GULP1, GYPC, HAPLN3,
HDGFL3, HHIP, HID1, HLA-A, HLA-B, HLA-DPA1, HLA-DRB1, HLA-DRB3, HLX, HNRNPUL1, HRNR, HTR1B, HYOU1, ICAM2, IGFBP2, IKBIP, IL33, INKA1, INKA2, IRF6, ITGA6, ITGB5, ITGBL1, ITPR3, JAM3,
JCAD, JOSD1, JUP, KAT7, KCNH8, KCNK6, KCTD12, KDR, KIAA0040, KIF20B, KIF26A, KIT, KLF8, KLHL6, KRT19, LAMP3, LAP3, LDB2, LFNG, LIPG, LMO2, LNX1, LPCAT2, LRIG1, LRRC8C,
LRRFIP1, LYPD1, MALL, MAMDC2, MAML3, MAMLD1, MAN1C1, MAP3K12, MARCHF4, MCAM, MCUB, MED15, MEDAG, METAP2, MGP, MINDY4, MMP14, MMP2, MMRN2, MN1, MPP4, MPZL2, MRAP2, MTSS1, MTSS2,
MTUS1, MYO15B, MYO1B, MYO5C, MYO9B, NANOS3, NCKAP5, NCOR2, NDST1, NETO2, NHSL1, NIBAN1, NID2, NMRK1, NMT2, NOD1, NOL4L, NOMO3, NOTCH1, NOTCH4, NOX4, NRK, NRP1, NRP2, NT5E,
NTN4, NUDT4, NUDT4B, NYNRIN, OAF, OSBPL9, P4HA3, PALD1, PARN, PCDH1, PCDH12, PCSK7, PDCD1LG2, PDE2A, PDE3B, PDE4B, PDE7B, PDGFB, PEAR1, PECAM1, PEG10, PGF, PHGDH, PHLDA1, PIGU,
PIK3C2B, PKM, PLA2G4C, PLAC9, PLAT, PLAU, PLCB1, PLCG2, PLEKHO1, PLK2, PLLP, PLPP2, PLSCR1, PLXND1, PNMA2, PODXL, PON2, POU2F2, PPFIBP2, PPP1R16B, PRAG1, PRCP, PRELID1, PREX1, PRICKLE1,
PRKCH, PRKD2, PRMT2IP, PRXL2A, PTGIS, PTGS1, PTK7, PTP4A2, PTPRA, PTPRE, PVR, PXK, PZP, R3HDM2, RALA, RALB, RALGDS, RAMP2, RAPGEF4, RASGRF2, RASSF2, RASSF4, RCC1, RCN1, REM1,
RGCC, RGS3, RHOJ, RIMKLB, RIN2, RIPK2, RMI2, RNASE1, RNF212, ROBO1, ROBO4, RPL9, RPS4Y1, S1PR1, SCAMP5, SCARA3, SEL1L3, SELENOP, SEMA3A, SEMA3G, SEMA6B, SEPTIN4, SERPINE1, SGIP1, SH2B3,
SH2D3C, SH3BP5, SHANK3, SHC2, SHROOM4, SIPA1L3, SIRAL1, SIRPA, SIX4, SLC16A4, SLC2A3, SLC38A5, SLC43A3, SLC7A7, SLCO2A1, SLFN11, SMAD1, SNRK, SOCS3, SORBS2, SPATA22, SPECC1, SPNS2, SPOCD1, SPRY1,
SPSB1, SRP14, SRSF8, ST6GAL1, ST8SIA4, STARD8, STAT5A, STBD1, STC2, STEAP1, STEAP1B, STK32B, SULF2, SULT1E1, SUSD5, SVIL, SYNPO, TACC1, TACSTD2, TCEA1, TCF7L1, TCIM, TFPI2, TGFBR2, TGFBRAP1,
THBS1, THSD1, TIE1, TIFA, TLE1, TM4SF1, TM4SF18, TMCC1, TMCC3, TMEM131L, TMEM185B, TMEM237, TMEM248, TMEM43, TMEM47, TMEM88, TNFAIP2, TNFRSF1B, TNFRSF21, TNFSF10, TNFSF18, TNFSF4, TNS2, TP53I11, TRAK1,
TRIM22, TRIM47, TRO, TRPV2, TSPAN15, TSPAN18, TWSG1, TXNDC5, UNC13D, UNC5A, USHBP1, USP4, UTY, UVRAG, VASH1, VCAM1, VWCE, VWF, WARS1, WLS, WNT9A, WSCD1, WWTR1, ZDHHC13, ZFY,
ZIC1, ZIC4, ZNF521, ZNF792
